Organism: Mus musculus
Source: Enrichr library RNAseq Automatic GEO Signatures Mouse
Set type: genes differentially expressed between conditions of a GEO RNA-seq study

Up-regulated or higher (250):
Abcc9, AC152063.15, Acad10, Acp2, Acsm1, Acsm2, Acta2, Actg2, Adamts2, Adamtsl2, Adgrf5, Adipoq, Aebp1, Agxt2, Ahr, Akr1b1, Alas1, Alas2, Aldoc, Antxr1, Aprt, Por, Arhgef37, Arhgef9, Arid5b,
Asic5, Asns, BC021614, Bgn, Cav1, Ccl21d, Cdhr5, Cebpd, Cebpe, Cemip2, Ces1g, Cfd, Chac1, Cib3, Cish, Clec2h, Clec3b, Clic5, Cmbl, Cnn1, Col1a1, Col1a2, Col3a1, Col4a5, Col5a2,
Col6a1, Col6a2, Col6a3, Col6a5, Cpe, Cryz, Cul9, Cxcl1, Cygb, Cyp2g1, Cyp4a12b, Cyp4f16, Dact1, Dcn, Dct, Dcxr, Ddit4, Ddr2, Dmbt1, Dmgdh, Dnmbp, Dpt, Dqx1, Dsg1c, Eif4ebp3,
Eln, Nbl1, Erdr1x, Extl1, F13a1, Fam107a, Fbln1, Fdps, Fdx1, Fgfr1, Fkbp5, Flna, Fmn1, Fmo2, Fndc1, Gadd45g, Galns, Gbp11, Rgs16, Gdf10, Gm14117, Gm15746, Gm4202, Gm7694, Gm826,
Gna14, Got1, Gpcpd1, Gpld1, Gpt2, Gpx3, Grik5, Gsn, Gulo, H2bc12, H4c18, Hba-a1, Hba-a2, Hbb-bs, Hbb-bt, Hhex, Hivep2, Hmgcs1, Hp, Hps4, Htra3, Igfbp1, Inhbb, Islr, Junb,
Keg1, Klf4, Klhdc8b, Lamb2, Ldhd, Lhpp, Limd2, Lpin1, Lrrc8c, Lum, Lysmd2, Map3k6, Mccc1, Mcm10, Hgf, Mmp2, Mmp3, Mmrn1, Mpv17l, Mrtfb, Msmo1, Mt1, Mt2, Myadm, Mycl,
Myh11, Myl9, Mylk, Nampt, Nat8, Neb, Nfkbiz, Niban2, Nid1, Nlrp6, Nnmt, Myc, Nos1ap, Notch3, Npnt, Nr1d1, Ntrk2, Ogn, Orm3, Pam, Pdlim3, Pdxk, Phlda1, Pitpnc1, Plin1,
Plk3, Pls1, Ccn3, Ppp1r9a, Pptc7, Prnp, Prodh, Psat1, Rapgef5, Rbm47, Rdh5, Reln, Retn, Retnla, Rgs3, Rhbdd2, Rhbg, Zfp36, Rnf169, Robo1, RP23-325D10.3, RP23-41B18.5, Saa4, Serpina1e, Serpina3n,
Serpine2, Sh2b3, Shank3, She, Slc1a2, Gda, Slc25a21, Slc25a34, Slc43a1, Slc46a3, Slc47a1, Slit3, Snrpn, Socs3, Sorbs3, Sparcl1, Sri, Steap4, Susd4, Synpo2, Tagln, Tchh, Tenm3, Tff3, Tgfbr3l,
Thbd, Thbs3, Tmcc2, Tmeff2, Tmem176a, Tmem176b, Tmem97, Tnfaip3, Tnnt2, Tnxb, Tppp3, Tshz2, Ttc23, Tuft1, Txnip, Ugt1a9, Ugt2a2, Vcam1, Vim, Vit, Vwf, Wipf3, Wwox, Zbtb16, Zfp36l2

Down-regulated or lower (250):
1110065P20Rik, 1700066M21Rik, 2810459M11Rik, Abcd3, Acaa1b, Acacb, Adgrf1, Akap17b, Alg2, Ap2a2, Arcn1, Arf4, Arfgap3, Arhgap24, Armcx3, Aspg, Atf4, Atf5, Atg13, Atoh8, BC004004, Bcl3, Bet1, Btd, C1rl,
Cpb2, Cars1, Ccdc149, Ccdc167, CCL21C, Ccnd1, Cdc42ep1, Cdk2ap2, Cdk5rap3, Ces1e, Cgn, Chd4, Chid1, Clic3, Clock, Cnpy3, Copa, Copb1, Cope, Cox19, Cpne2, Crat, Creb3l2, Ctdspl, Cxadr,
Cyp2u1, Cyp4a10, Cyp4a31, Dad1, Dapk2, Dcun1d4, Ddost, Dhrs9, Dnajb9, Dnajc3, Dpagt1, Edem1, Edem2, Eif1a, Elovl2, Elovl5, Epm2aip1, Ero1b, Erp44, Fabp2, Fads3, Fam184a, Fam20a, Fam89a, Fkbp2,
Gale, Ggcx, Gm10177, GM20425, Gm28438, Gmds, Gmppa, Gmps, Gnat2, Gorasp2, Gtf2ird1, Guk1, H13, H2-Q7, Hacl1, Hamp, Hapln4, Hdlbp, Hnrnpl, Hook1, Hsbp1l1, Hspa13, Ikbke, Impa2, Insig2,
Irf2bp2, Jpt2, Kctd7, Kpna1, Krtcap2, Kyat3, Ldah, Lhx6, Lman1, Lman2, Lrp10, Magt1, Mcts2, Mettl9, Mgll, Mlec, Mme, Mgat2, Mogs, Mreg, Mup-ps19, Mup20, Mycn, Mydgf, Myrf,
Nans, Nme6, Nucb2, Orai1, Orm1, Ormdl3, Ostc, P3h1, P4hb, Paqr7, Pdia6, Pgp, Pkdrej, Pkp2, Pla2g6, Plekha8, Plin2, Pllp, Pnpla3, Pnpla6, Ppib, Prdx4, Preb, Psmd11, Pyroxd2,
Ranbp10, Rec8, Reep5, Rhpn2, Rnf145, Rpl10, Rpl10-ps3, Rpl36al, Rpn1, Rpn2, Rrbp1, Rtn4rl1, Sall1, Scd1, Sco2, Sdf2l1, Sdr9c7, Sec11c, Sec22b, Sec23b, Sec24d, Sec61a1, Sec61b, Sec61g, Sec63,
Sel1l3, Selenos, Serp1, Setd1b, Sil1, Slc17a2, Slc30a1, Slc30a10, Slc33a1, Slc35b1, Slc39a7, Slc3a2, Slc66a2, Smagp, Smg5, Smim14, Snd1, Spcs2, Spcs3, Srp54b, Srp72, Srp9, Ssr1, Ssr3, Ssr4,
Stat5a, Stt3a, Surf4, Syt3, Tatdn2, Me1, Tfg, Tlcd4, Tmed10, Tmed2, Tmed3, Tmed7, Tmed9, Tmem125, Tmem167, Tmem205, Tmem248, Tmem254, Tmem258, Tnfaip8l1, Tnfrsf12a, Trabd, Tram1, Trim34b, Trp53inp1,
Ttc14, Tuba1c, Tubb2a, Txndc5, Tymp, Ubxn4, Ufl1, Ufm1, Uggt1, Ugt1a5, Unc119, Unc119b, Unc13b, Uso1, Usp48, Vasn, Vnn1, Wapl, Wfs1, Wrnip1, Xlr3a, Xlr4a, Yars1, Zfp280b, Zfp750

Gene list: Liver Transcriptomes Wild Ern1-Lko GSE100358 1
Study: GSE100358
